Organism: Homo sapiens
Source: Enrichr library LINCS L1000 Chem Pert
Set type: genes differentially expressed after treatment with a drug or compound
Resource: https://clue.io/

Up-regulated or higher (77):
- ABCF2 (ATP binding cassette subfamily F member 2)
- ACO2 (aconitase 2)
- ACTG1 (actin gamma 1)
- ADCY2 (adenylate cyclase 2)
- ADH5 (alcohol dehydrogenase 5 (class III), chi polypeptide)
- ADSL (adenylosuccinate lyase)
- AKR1C2 (aldo-keto reductase family 1 member C2)
- APOE (apolipoprotein E)
- ARID5B (AT-rich interaction domain 5B)
- ASCL1 (achaete-scute family bHLH transcription factor 1)
- ASMTL (acetylserotonin O-methyltransferase like)
- ASRGL1 (asparaginase and isoaspartyl peptidase 1)
- BHLHE40 (basic helix-loop-helix family member e40)
- C11orf71 (chromosome 11 open reading frame 71)
- CACNG5 (calcium voltage-gated channel auxiliary subunit gamma 5)
- CASP1 (caspase 1)
- CBLL1 (Cbl proto-oncogene like 1)
- CCDC25 (coiled-coil domain containing 25)
- CCDC59 (coiled-coil domain containing 59)
- CCL25 (C-C motif chemokine ligand 25)
- CCNH (cyclin H)
- CCR9 (C-C motif chemokine receptor 9)
- CHRNG (cholinergic receptor nicotinic gamma subunit)
- COL8A2 (collagen type VIII alpha 2 chain)
- COPS7B (COP9 signalosome subunit 7B)
- COPS8 (COP9 signalosome subunit 8)
- CRIM1 (cysteine rich transmembrane BMP regulator 1)
- CTRB2 (chymotrypsinogen B2)
- CYLD (CYLD lysine 63 deubiquitinase)
- CYP2W1 (cytochrome P450 family 2 subfamily W member 1)
- DKFZP434A062 (uncharacterized LOC26102)
- DLEC1 (DLEC1 cilia and flagella associated protein)
- DLGAP4 (DLG associated protein 4)
- DNAH6 (dynein axonemal heavy chain 6)
- DNMT3L (DNA methyltransferase 3 like)
- DPT (dermatopontin)
- DTL (denticleless E3 ubiquitin protein ligase adapter)
- DUSP22 (dual specificity phosphatase 22)
- DYNC2LI1 (dynein cytoplasmic 2 light intermediate chain 1)
- EHD2 (EH domain containing 2)
- ESR1 (estrogen receptor 1)
- FBXL12 (F-box and leucine rich repeat protein 12)
- FFAR2 (free fatty acid receptor 2)
- FOXC2 (forkhead box C2)
- FRMPD4 (FERM and PDZ domain containing 4)
- GABRB3 (gamma-aminobutyric acid type A receptor subunit beta3)
- GAPDH (glyceraldehyde-3-phosphate dehydrogenase)
- GNL3L (G protein nucleolar 3 like)
- GREM2 (gremlin 2, DAN family BMP antagonist)
- GUCY1B1 (guanylate cyclase 1 soluble subunit beta 1)
- GYS1 (glycogen synthase 1)
- HS2ST1 (heparan sulfate 2-O-sulfotransferase 1)
- HSD17B11 (hydroxysteroid 17-beta dehydrogenase 11)
- IMPDH1 (inosine monophosphate dehydrogenase 1)
- IRS4 (insulin receptor substrate 4)
- ITGAE (integrin subunit alpha E)
- JUN (Jun proto-oncogene, AP-1 transcription factor subunit)
- LINC01565 (long independently transcribed non-coding RNA 1565)
- MAGOHB (mago homolog B, exon junction complex subunit)
- NPAS2 (neuronal PAS domain protein 2)
- NR0B2 (nuclear receptor subfamily 0 group B member 2)
- PCK2 (phosphoenolpyruvate carboxykinase 2, mitochondrial)
- PRCP (prolylcarboxypeptidase)
- PRKAG2 (protein kinase AMP-activated non-catalytic subunit gamma 2)
- PTK2B (protein tyrosine kinase 2 beta)
- RNF34 (ring finger protein 34)
- SLC27A3 (solute carrier family 27 member 3)
- SMC1A (structural maintenance of chromosomes 1A)
- SNCA (synuclein alpha)
- STK10 (serine/threonine kinase 10)
- TBC1D1 (TBC1 domain family member 1)
- TCERG1 (transcription elongation regulator 1)
- TMPO (thymopoietin)
- TRIM13 (tripartite motif containing 13)
- TRPM3 (transient receptor potential cation channel subfamily M member 3)
- UBQLN2 (ubiquilin 2)
- ZKSCAN4 (zinc finger with KRAB and SCAN domains 4)

Down-regulated or lower (70):
- ACTA1 (actin alpha 1, skeletal muscle)
- ARMH3 (armadillo like helical domain containing 3)
- CAPRIN1 (cell cycle associated protein 1)
- ALDOA (aldolase, fructose-bisphosphate A)
- DNAJC9 (DnaJ heat shock protein family (Hsp40) member C9)
- FLJ11292
- ATP8B4 (ATPase phospholipid transporting 8B4 (putative))
- APOC1 (apolipoprotein C1)
- CYP2C9 (cytochrome P450 family 2 subfamily C member 9)
- IFT81 (intraflagellar transport 81)
- PAFAH1B3 (platelet activating factor acetylhydrolase 1b catalytic subunit 3)
- ATP6V1D (ATPase H+ transporting V1 subunit D)
- ACTB (actin beta)
- DUSP3 (dual specificity phosphatase 3)
- AIRE (autoimmune regulator)
- CES3 (carboxylesterase 3)
- CCT5 (chaperonin containing TCP1 subunit 5)
- AMD1 (adenosylmethionine decarboxylase 1)
- ANO10 (anoctamin 10)
- BCL7A (BAF chromatin remodeling complex subunit BCL7A)
- FBXW4P1 (F-box and WD repeat domain containing 4 pseudogene 1)
- ARL1 (ARF like GTPase 1)
- FOLH1 (folate hydrolase 1)
- CD84 (CD84 molecule)
- CBFA2T2 (CBFA2/RUNX1 partner transcriptional co-repressor 2)
- BCL6 (BCL6 transcription repressor)
- ASGR1 (asialoglycoprotein receptor 1)
- CCT7 (chaperonin containing TCP1 subunit 7)
- ARHGAP28 (Rho GTPase activating protein 28)
- GNB5 (G protein subunit beta 5)
- ARID1A (AT-rich interaction domain 1A)
- GUCY1A2 (guanylate cyclase 1 soluble subunit alpha 2)
- CXCL2 (C-X-C motif chemokine ligand 2)
- CA12 (carbonic anhydrase 12)
- STMN1 (stathmin 1)
- PHGDH (phosphoglycerate dehydrogenase)
- CLCN7 (Cl-/H+ antiporter 7)
- DUOX2 (dual oxidase 2)
- CR2 (complement C3d receptor 2)
- BCAR3 (BCAR3 adaptor protein, NSP family member)
- PAK4 (p21 (RAC1) activated kinase 4)
- EED (embryonic ectoderm development)
- AMH (anti-Mullerian hormone)
- TIMM17B (translocase of inner mitochondrial membrane 17B)
- CENPC (centromere protein C)
- TGFBR2 (transforming growth factor beta receptor 2)
- CNOT4 (CCR4-NOT transcription complex subunit 4)
- SACK1E (scaffolding CK1 anchoring protein E)
- MEST (mesoderm specific transcript)
- ARHGEF12 (Rho guanine nucleotide exchange factor 12)
- CLEC1B (C-type lectin domain family 1 member B)
- FGF2 (fibroblast growth factor 2)
- EFCAB11 (EF-hand calcium binding domain 11)
- IARS2 (isoleucyl-tRNA synthetase 2, mitochondrial)
- CASP10 (caspase 10)
- DFFB (DNA fragmentation factor subunit beta)
- DYNLL1 (dynein light chain LC8-type 1)
- FKBP4 (FKBP prolyl isomerase 4)
- EXOC2 (exocyst complex component 2)
- DSN1 (DSN1 component of MIS12 kinetochore complex)
- ETAA1 (ETAA1 activator of ATR kinase)
- DUSP4 (dual specificity phosphatase 4)
- MAP4K4 (mitogen-activated protein kinase kinase kinase kinase 4)
- DCAKD (dephospho-CoA kinase domain containing)
- PEX11A (peroxisomal biogenesis factor 11 alpha)
- GPX7 (glutathione peroxidase 7)
- EML3 (EMAP like 3)
- EPAS1 (endothelial PAS domain protein 1)
- CCND3 (cyclin D3)
- TUBB6 (tubulin beta 6 class V)

Gene list: CPC013 MCF7 24H-s-8599-10.0
